# GSE154198 Passage8 Hs Chip Hepatocyte

Organism: Homo sapiens
Source: Enrichr library Diabetes Perturbations GEO 2022
Set type: genes differentially expressed in disease samples or models against controls
Resource: https://appyters.maayanlab.cloud/#/Gene_Expression_T2D_Signatures

Up-regulated or higher (198):
A1CF, A2M, AADAC, ABCB1, ABLIM3, ADGRG6, AHSG, ALB, ALDH1A1, ALOX5, ALOX5AP, ALPK3, AMBP, ANKRD1, ANXA3, ANXA8L1, APOA1, APOA2, APOB, APOC1, APOH, ASGR2, BCHE, BDKRB1, C1QA,
C1QB, C3, CCL20, CD14, CD163, CD200, CD24, CD53, CD93, CDC42EP3, CDH1, CEACAM1, CFI, CHI3L1, CLEC7A, CNN1, COBL, COL14A1, CP, CPB2, CPM, CRISPLD2, CXCL12, CXCL5, CXCR4,
CYP3A4, CYP3A5, CYP3A7-CYP3A51P, CYTL1, DPP4, F13A1, F2RL1, F5, FABP1, FCER1G, FCGR3B, FGA, FGB, FGG, FGL1, FOXF1, G0S2, GATA6, GATM, GC, GCH1, GPC3, GPX2, GREM1, GSTA1,
HABP2, HCLS1, HHEX, HLX, HNMT, HOXA5, HOXB7, HOXC6, HP, HPD, HPR, HPX, HSD11B1, HTR2B, IL1R2, IL32, IL33R, IL6, INHBE, INS-IGF2, IRAK3, ITGA4, ITGB2, ITIH2, ITM2A,
KDR, KRT18, KRT19, KRT8, LAPTM5, LBP, LMCD1, LYN, LYZ, MAOB, MARCO, MEIS1, MMD, MME, MMP2, MRC1, MS4A4A, MT1M, MTSS1, MYLK, MYRF, NCF2, NDRG4, NPPB, NR1H4,
ORM1, ORM2, PDPN, PDZK1, PITX2, PLIN2, PON1, PROM1, PTGIS, PTGS1, PTGS2, PTX3, QPCT, RAC2, RARRES1, RARRES2, RBM47, RBP1, RBP4, RNASE6, RNF128, S100A8, S100A9, SAA2, SAA2-SAA4,
SAMSN1, SCG5, SERPINA1, SERPINA3, SERPINA5, SERPINA7, SERPINB9, SERPIND1, SERPINE1, SFRP4, SHROOM2, SLAMF8, SLC12A8, SLC27A2, SLC7A7, SLCO3A1, SLPI, SNAP25, SOX9, SPINK1, SPP1, ST6GALNAC5, STAB1, STEAP1, TACSTD2,
TBC1D4, TDO2, TF, TGM2, THBD, THY1, TM4SF4, TMEM176B, TNFAIP6, TNFRSF21, TNFSF10, TNIK, TRIM14, TTR, TYROBP, UBD, UGT1A3, UGT2B4, VAMP8, VCAN, VEGFC, VSIG4, WT1

Down-regulated or lower (181):
SEMA3C, BANK1, TNNC1, JAM3, OGN, CA11, USH1C, LRIG1, PIK3R3, S100A2, PPL, CRIP1, GRB14, DIRAS2, FOXD2, AHNAK, ITIH5, EXOSC7, HSPA4L, DBP, ENPP1, PATJ, TMOD1, IGF1, UAP1L1,
CLEC1A, SLC46A3, ELN, CHRNB3, FGF18, CTBP2, RIMS3, SLC12A2, EFNB2, GFRA1, GPM6A, ANKH, FOXC2, IQGAP2, SYBU, CHMP1B, PDE1A, CDKN2C, SIX2, PF4V1, ENPP4, CDH6, AVPI1, NAP1L3, PLPPR4,
GPM6B, CCDC169-SOHLH2, JAM2, MEOX2, DCLK1, PDE10A, TPK1, TOX, ADH1B, AHR, TNFRSF11B, KLRC3, BLNK, RGS16, KLF5, TBC1D8, TMEM100, VWA5A, GAP43, COL7A1, RGS5, OSGIN2, IFT74, COX7A1, ALCAM,
CRYAB, SSTR2, TNFRSF25, MBP, MAN1C1, ITGBL1, PTGDS, ELOVL4, HRH1, LAMA2, AHNAK2, STRA6, SPTLC3, NBL1, MCOLN3, VPS41, PDGFRL, CELF2, PLA2R1, COL21A1, SIX1, ADIRF, SULT1C2, SEMA3F, FBN2,
MID1, RCAN2, DMD, ADCY2, CCDC68, MEGF6, PRRX1, HEY2, CNR1, KLRC4-KLRK1, CLIC2, HLF, ECM2, KCNK15, MN1, ASPN, DKK2, KCTD12, ADGRG2, RAB27B, LGR5, DACT1, OLFML2A, SELENBP1, PLXNA2,
MMP16, SLC4A4, SLC47A1, COL5A3, ITGB4, NTRK2, FGL2, ALG9, SCNN1A, COPZ2, OSR2, GLT8D2, NPR3, GRIK1, EPHA7, MCTP1, KLF4, ATP8A2, TSPAN4, DIO2, CDO1, PPM1H, KAZN, PDE4D, CDKN2A,
PLSCR4, FZD2, ADRB2, FOXC1, PLCE1, DHRS2, ABCC1, SYNDIG1, ISLR, CLU, BAALC, CRABP1, OLFML1, SBSPON, SGCD, TSPAN12, GPNMB, CDC25B, PLPP3, TOB1, FMO1, OMD, CLEC2B, PPARGC1A, EDNRA,
GNA14, KCNMA1, IGFBP3, CAB39L, COL8A1, ADAMTSL3

Study: GSE154198
